# LJP006 LNCAP 24H-HG-6-64-01-3.33

Organism: Homo sapiens
Source: Enrichr library LINCS L1000 Chem Pert
Set type: genes differentially expressed after treatment with a drug or compound
Resource: https://clue.io/

Up-regulated or higher (90):
ATF5, POSTN, YPEL5, WT1, HBB, PDLIM5, PXDN, ASAH1, NMRK1, SCPEP1, UFM1, DDIT3, JAG1, ANXA1, HMOX1, S100A12, TARS1, CSTA, TNFSF10, MFAP5, DDIT4, MICALL1, C1QB, HSPB8, FZD6,
YIPF6, TYROBP, CD163, ATF4, VEGFA, TRIM8, EPAS1, SELENOP, ID2, CD24, VGLL4, CEMIP2, ELL2, CHAC1, SLC38A2, P4HA2, DNAJB9, NUPR1, S100A8, LOC220594, INHBE, SLC7A11, CCPG1, LY96, HERPUD1,
DNAJC6, RNASE1, GADD45A, CEBPB, BNIP3L, ARHGEF2, SARS1, ENPP4, LAMP2, ARG2, TRIB3, TSC22D3, CTH, S100A9, MAP1LC3B, CD300A, ARID5B, LXN, FCER1G, RASSF2, IGFBP3, MOSPD1, MGLL, MSRB1, HBD,
CD36, C4BPA, CDKN1A, MS4A6A, C1QA, CD14, NUCB2, WIPI1, LCN2, XPOT, ZNF91, GFPT1, NFIL3, VSIG4, CTSH

Down-regulated or lower (133):
- ACOT7 (acyl-CoA thioesterase 7)
- ADD3 (adducin 3)
- AKAP12 (A-kinase anchoring protein 12)
- ASF1B (anti-silencing function 1B histone chaperone)
- ATAD2 (ATPase family AAA domain containing 2)
- BACE2 (beta-secretase 2)
- BIRC5 (baculoviral IAP repeat containing 5)
- BRCA1 (BRCA1 DNA repair associated)
- BUB1 (BUB1 mitotic checkpoint serine/threonine kinase)
- CCNA2 (cyclin A2)
- CCNE2 (cyclin E2)
- CDC25A (cell division cycle 25A)
- CDC45 (cell division cycle 45)
- CDC6 (cell division cycle 6)
- CDK1 (cyclin dependent kinase 1)
- CDK2 (cyclin dependent kinase 2)
- CENPU (centromere protein U)
- CEP55 (centrosomal protein 55)
- CHEK1 (checkpoint kinase 1)
- CHEK2 (checkpoint kinase 2)
- CXCL5 (C-X-C motif chemokine ligand 5)
- CXCL8 (C-X-C motif chemokine ligand 8)
- CYBA (cytochrome b-245 alpha chain)
- DBF4 (DBF4-CDC7 kinase regulatory subunit)
- DCK (deoxycytidine kinase)
- DCT (dopachrome tautomerase)
- DHFR (dihydrofolate reductase)
- DHRS2 (dehydrogenase/reductase 2)
- DLK1 (delta like non-canonical Notch ligand 1)
- DNAJC9 (DnaJ heat shock protein family (Hsp40) member C9)
- DONSON (DNA replication fork stabilization factor DONSON)
- DSCC1 (DNA replication and sister chromatid cohesion 1)
- DTL (denticleless E3 ubiquitin protein ligase adapter)
- DUT (deoxyuridine triphosphatase)
- EBP (EBP cholestenol delta-isomerase)
- EMP3 (epithelial membrane protein 3 (MAM blood group))
- ERAP2 (endoplasmic reticulum aminopeptidase 2)
- ESPL1 (extra spindle pole bodies like 1, separase)
- EXO1 (exonuclease 1)
- EZR (ezrin)
- FANCI (FA complementation group I)
- FEN1 (flap structure-specific endonuclease 1)
- FGFR3 (fibroblast growth factor receptor 3)
- FKBP5 (FKBP prolyl isomerase 5)
- FOXM1 (forkhead box M1)
- GATA3 (GATA binding protein 3)
- GINS1 (GINS complex subunit 1)
- GINS2 (GINS complex subunit 2)
- GREB1 (growth regulating estrogen receptor binding 1)
- GTSE1 (G2 and S-phase expressed 1)
- H2AX (H2A.X variant histone)
- HELLS (helicase, lymphoid specific)
- HMGB1 (high mobility group box 1)
- HMGB2 (high mobility group box 2)
- IGL (immunoglobulin lambda locus)
- ILF3 (interleukin enhancer binding factor 3)
- KIF18B (kinesin family member 18B)
- KIF20A (kinesin family member 20A)
- KIF4A (kinesin family member 4A)
- LDHB (lactate dehydrogenase B)
- LIG1 (DNA ligase 1)
- LMNB1 (lamin B1)
- LMNB2 (lamin B2)
- MAD2L1 (mitotic arrest deficient 2 like 1)
- MARCKSL1 (MARCKS like 1)
- MCM10 (minichromosome maintenance 10 replication initiation factor)
- MCM2 (minichromosome maintenance complex component 2)
- MCM3 (minichromosome maintenance complex component 3)
- MCM4 (minichromosome maintenance complex component 4)
- MCM5 (minichromosome maintenance complex component 5)
- MCM6 (minichromosome maintenance complex component 6)
- MCM7 (minichromosome maintenance complex component 7)
- MDK (midkine)
- MELK (maternal embryonic leucine zipper kinase)
- MLANA (melan-A)
- MYBL1 (MYB proto-oncogene like 1)
- MYBL2 (MYB proto-oncogene like 2)
- MYBPC1 (myosin binding protein C1)
- NCAPG (non-SMC condensin I complex subunit G)
- NCAPH (non-SMC condensin I complex subunit H)
- NEMP1 (nuclear envelope integral membrane protein 1)
- NFIB (nuclear factor I B)
- NUP85 (nucleoporin 85)
- ORC6 (origin recognition complex subunit 6)
- PBK (PDZ binding kinase)
- PCLAF (PCNA clamp associated factor)
- PCNA (proliferating cell nuclear antigen)
- PDSS1 (decaprenyl diphosphate synthase subunit 1)
- PNP (purine nucleoside phosphorylase)
- POLA1 (DNA polymerase alpha 1, catalytic subunit)
- POLA2 (DNA polymerase alpha 2, accessory subunit)
- POLD1 (DNA polymerase delta 1, catalytic subunit)
- PPIF (peptidylprolyl isomerase F)
- PRAME (PRAME nuclear receptor transcriptional regulator)
- PRC1 (protein regulator of cytokinesis 1)
- PRIM1 (DNA primase subunit 1)
- PRKDC (protein kinase, DNA-activated, catalytic subunit)
- PSIP1 (PC4 and SRSF1 interacting protein 1)
- RACGAP1 (Rac GTPase activating protein 1)
- RAD51 (RAD51 recombinase)
- RAD51AP1 (RAD51 associated protein 1)
- RANBP1 (RAN binding protein 1)
- RFC2 (replication factor C subunit 2)
- RFC3 (replication factor C subunit 3)
- RFC5 (replication factor C subunit 5)
- RNASEH2A (ribonuclease H2 subunit A)
- RPA2 (replication protein A2)
- RRM1 (ribonucleotide reductase catalytic subunit M1)
- RRM2 (ribonucleotide reductase regulatory subunit M2)
- SERPINE2 (serpin family E member 2)
- SHCBP1 (SHC binding and spindle associated 1)
- SLBP (stem-loop histone mRNA binding protein)
- SPP1 (secreted phosphoprotein 1)
- STMN1 (stathmin 1)
- SUV39H1 (SUV39H1 histone lysine methyltransferase)
- TACC3 (transforming acidic coiled-coil containing protein 3)
- TFAP2B (transcription factor AP-2 beta)
- TFF1 (trefoil factor 1)
- TIMELESS (timeless circadian regulator)
- TK1 (thymidine kinase 1)
- TMPO (thymopoietin)
- TOB1 (transducer of ERBB2, 1)
- TOP2A (DNA topoisomerase II alpha)
- TPX2 (TPX2 microtubule nucleation factor)
- TRIP13 (thyroid hormone receptor interactor 13)
- TYMS (thymidylate synthetase)
- TYRP1 (tyrosinase related protein 1)
- UBE2C (ubiquitin conjugating enzyme E2 C)
- UBE2S (ubiquitin conjugating enzyme E2 S)
- UBR7 (ubiquitin protein ligase E3 component n-recognin 7)
- VDAC1 (voltage dependent anion channel 1)
- VIM (vimentin)
- ZWINT (ZW10 interacting kinetochore protein)
